# COT-10b

Organism: Homo sapiens
Source: Enrichr library LINCS L1000 Chem Pert Consensus Sigs
Set type: genes differentially expressed after treatment with a drug or compound
Resource: https://maayanlab.cloud/sigcom-lincs/#/Download

Up-regulated or higher (238):
SFRP4 MSLN TMEM147 GADD45A DKC1 BEX4 ARL4C MCAT RRAGC ENTPD6 PUS1 SRPRB GGT1 ASPN NPC1 NOP16 TYRP1 GLOD4 PAEP RRP12 FGFR3 FAM50A WDR45B SCG2 SLC7A8
VCAM1 EIF4EBP1 SLC4A4 GBP1 RNPS1 SORD PTP4A3 ATP6AP1 RRAGD GPRC5B NSDHL CFB DOK5 DPP4 TRIAP1 IL32 ENO2 MUC16 TNFAIP2 CXCL10 LRRC59 ACAT2 CHI3L1 PER3 AOC1
TCEAL9 GNL3 INSIG1 ANKRD10 FADS1 NFKBIA CAD MYB HSPA9 TMEM97 DPH2 PPRC1 PAQR6 POLR1C POLRMT EFNB2 WDR12 GGCT QPRT DHCR7 TMOD1 NOP56 EPYC ZDHHC11 MRPL3
LDLR MRM3 DHCR24 FASN MYRF TNFRSF14 TSC22D3 SLC25A1 SHMT2 GNPDA1 DVL1 CPSF1 RRS1 CXCL3 RELB CCL8 XBP1 ANOS1 SNAI2 NOLC1 HDAC9 NDUFS8 RNF144A PRUNE2 KCNN2
FOSL2 CXCL8 YRDC ACBD3 FEN1 HMGCS1 TIMM13 TIMM9 PAK1IP1 MSMO1 SRM COASY EREG MAD1L1 AURKAIP1 SLC1A3 YTHDF1 TPD52 PMAIP1 SUV39H1 TPSB2 SOX9 SPON1 IDO1 SLC39A4
CDKN1A FTSJ1 CDK4 CXCL11 SESN1 RIPK2 SST KLK7 NIP7 PSTPIP2 TMEM158 SCD DYRK3 HS1BP3 CYCS TMEM38B NOAZFP LTF UAP1L1 GAR1 HLA-DQA1 HMGCR POLE3 BMP2 AIMP2
COL11A1 CCDC86 GPR183 IRAK1 PUF60 CHST2 MRPS2 PCNA AKR7A3 BHLHE41 DNTTIP2 ENOPH1 AHCY CYP51A1 MRPS30 ATF3 TMED3 DNAAF5 SLC7A1 MXRA5 LIF CCN3 CTNS NEU1 KLHL21
GUCY1B1 TAP1 TNFAIP6 CLGN SLC12A7 FASTKD5 S100A2 UTP14A ZNF593 LCP1 PFDN2 CEBPG FDPS REG1A CRY1 PDE4DIP ADO MLF1 AHNAK2 FABP5 SNRPA1 ABCE1 MRTO4 IFRD2 CCL20
TPSAB1 HCFC1R1 PPIF QDPR CA2 CXCL5 NXT1 LSS TFRC CXCL14 SLC12A8 GNL2 CYC1 KAZN NME1 ARPP19 LONP1 BHLHE40 GUCY1A1 CPVL EGR2 PIDD1 ATF4 CNDP2 HS3ST2
CHERP IL1RN LGR5 TIMM17A SQLE ANK2 YIF1A GEM ARL8B FOSL1 LRRC15 SCO2 GPNMB

Down-regulated or lower (248):
ABCA8, ABCG1, ABL1, ACTG2, ADD3, ADGRG2, ADGRG6, ADRB2, AHR, AKAP7, AKAP9, AKR1C1, AKR1C2, AKR1C3, ALCAM, AMIGO2, APOD, AQP3, ARHGAP12, ARID4B, ARID5B, ASPM, ATP10D, ATP1B1, ATP9A,
ATRX, AUTS2, AXL, AZGP1, BAZ2B, BBX, BDNF, BNIP3L, BTG1, C4BPA, CALHM2, CASD1, CAV1, CAV2, CBR3, CCN2, CCNA2, CCNG2, CD55, CD79A, CDC20, CDC25B, CDK14, CDK19, CDKN1B,
CEACAM5, CEACAM6, CEMIP, CENPF, CEP68, CES1, CFH, CHIC2, CITED2, COL4A5, CSGALNACT1, CSRP2, CTSC, CXCL12, CYP1A1, DAAM1, DHRS3, DIXDC1, DKK1, DLC1, DLGAP5, DNAJB1, DNAJB4, DUSP1, DUSP6,
EAPP, EFEMP1, EFNA1, EIF5A, EMP2, FAM13A, FAXDC2, FGB, FGG, FN1, FOXO4, FYN, FZD2, FZD7, GABARAPL1, GALC, GLCE, GLIPR1, GLRX, GNLY, GPRC5A, HBP1, HMGB2, HMMR, HOXC6,
HSD17B11, HSPA1A, HSPA8, ID2, ID3, IER2, IER3, IFITM1, IFITM2, IGF1R, IGFBP1, IGFBP4, IRF2, IRS1, ITGA6, JADE2, JCHAIN, JPT1, KDM3A, KDM3B, KIF11, KIF14, KIF18A, KIF20A, KIF23,
KLF2, KLHDC2, KRT18, KYNU, LAMA4, LBH, LDB2, LTBP1, LTBP2, LXN, MAT2B, MBD2, MBNL1, MBNL2, MED13, MET, MGP, MPDZ, MS4A1, MYBL1, NCOA3, NDC80, NEDD9, NEK7, NLK,
NOTCH2NLA, NQO1, NR0B1, NR2F2, NR3C1, NR4A2, NREP, OPN3, PAWR, PAX5, PBX1, PBXIP1, PCYOX1, PDCD4, PDE4D, PDGFRA, PHACTR2, PHLDA1, PLCB1, PLIN2, PLK1, PNRC1, PON3, PPP1R12A, PRF1,
PRKD3, PROM1, PTCH1, PTGS2, PTPN12, PTPN13, PTTG1, RABGAP1, RAPGEF2, RASA1, RDX, RECK, REV3L, RHOB, RHOBTB3, RIN2, ROCK1, S100P, SELENBP1, SERPINA3, SERPINB9, SKAP2, SLC12A2, SLC16A4, SLC1A1,
SLC38A2, SMAD3, SMARCA1, SMURF2, SOX4, SPTBN1, ST6GAL1, STK17A, SYNE1, SYT1, TAX1BP1, TBL1XR1, TCF4, TCF7L1, TCF7L2, TCN1, TFAP2C, TFPI, TGIF1, TIA1, TIPARP, TMEM123, TMEM243, TMEM50A, TMSB15A,
TMT1A, TNFRSF11B, TNFSF10, TOP2A, TOX3, TRAM2, TRIM2, TSPAN13, TXNIP, TXNRD1, UGP2, VAMP8, VSNL1, WASHC4, WIF1, WNT5A, WWTR1, YPEL5, ZBTB20, ZDHHC17, ZEB1, ZMYND8, ZNF638
